Organism: Homo sapiens
Source: Enrichr library RNAseq Automatic GEO Signatures Human
Set type: genes differentially expressed between conditions of a GEO RNA-seq study

Up-regulated or higher (250):
HMOX1, DES, DUX4L25, MYADML2, KRT20, DUSP10, RPE65, LCT, H2BP1, SLC38A8, TSLP, RASSF9, ATP2C2, DUX4, BIRC7, DUX4L18, CITED2, SLC22A13, TSC22D3, ROCK1P1, IL11, IGSF11, AC104057.1, AC016831.6, IFNB1,
KCNN2, MC1R, EFCAB8, CT476828.5, LAMA5, ESRP1, IRF9, HSPA5, ZNF608, IL20RB, RP4-733B9.1, GRM5, DGKG, CXCL3, RP11-74C1.2, VTCN1, HEY1, SPON1, DUX4L17, IL9R, DDIT3, SHOC1, TENT5B, NEURL3, TMC5,
ZC3H12A, RP11-727F15.14, CDKL4, PLCH2, UNC13D, DHRS2, CHAC1, IQCN, EFR3B, SOX4, NPR2, FOXD4, C17orf107, H1-12P, ROBO4, JUN, MYO1G, RP11-159F24.2, C1orf116, TMEM107, CPA4, CD226, MVP, COL17A1, CDH4,
BMF, GPX3, ACSBG1, CHRM5, DUX4L4, MAGEC1, SH2D6, JPH3, MROH6, DGKI, CDKN1A, CT476828.20, WNT9A, DUX4L26, SEMA4D, PCDH12, ELMO3, CT45A11P, DPEP2, TNFSF18, APOA1, RPL3L, SLC22A14, NANOS3, ADAP1,
IGFN1, CNOT6LP1, DRICH1, ADGRF4, RSAD2, PPP1R15A, PADI1, CATSPERD, KRT7, SPTB, ITGB3, HBG2, PI3, SCNN1G, STPG4, RP11-248E9.7, SLC22A23, SPX, NEK10, CYP2D8P, MSH4, SPARC, DUX4L34, CTD-2302E22.5, PYGM,
RSPH10B2, SELPLG, IRGM, GJA5, TRIM58, CCDC62, C4A, CSPG4P11, TGM4, DEPP1, POU2F3, IQCF1, GBP5, DDIT4, INHBE, UCP3, TBC1D3L, NOTCH3, KLF4, CALML3, CT476828.21, ABCB11, HSF5, RND1, RP11-467L13.4,
AMN, KCTD14, RASD1, ST14, RPL12P14, SACK1C, CELSR3, GADD45B, LRRC43, RP11-396M11.1, KDM6B, RTL9, CHD5, RP11-555H23.1, CXCL2, ADAMTS20, ARHGEF2, RHOB, NAPRT, AGBL2, IL24, ISYNA1, GTPBP2, KRT81, CSF3,
FLACC1, ERN1, CDKL2, DUX4L19, ST13P12, MYEOV, GLUD2, TEX14, FER1L4, SCARA5, IGHA2, PTX3, CCDC200, IL6, C11orf86, COL1A1, TMEM265, SPTBN5, COL11A2, CLIC3, TPH2, MMP10, CILP2, FERMT3, EPPK1,
CRYBB2, KRT6B, RP11-295P22.2, BRINP2, TUBA1A, SPOCK2, IGHM, COL20A1, IGHE, RTEL1-TNFRSF6B, KRT8P9, RAPSN, COL7A1, COL9A3, LURAP1L, AHCYP2, PLB1, FTCD, RP11-368J21.3, DUX4L16, CYP1A1, LINC00431, ARC, CHRNA4, IFFO1,
KRTAP7-1, RP1-199J3.5, KCNJ14, COLQ, INPP5D, MYLK2, GSDMC, HKDC1, SESN2, TGFBI, NEDD9, FUT1, WFDC3, TSPAN19, FGF21, ADGRF3, GPR75, ZNF80, IL32, ATF3, PPIEL, CSRNP1, HTRA3, AXIN2, SERPINB4

Down-regulated or lower (250):
ABCB7 AC000041.8 AC002310.11 AC004381.6 AC004967.7 AC007969.5 AC011330.5 ACTBP8 ACTL6A ADRB2 AGK AGO1 AHCYL1 AKR1B10 AKR1C1 AKR1C2 AKR1E2 AL021546.6 AL135787.1 ALDH3A1 ALDH3A2 ALDH6A1 ALDH7A1 ANAPC10 ANAPC1P1
ANO7 ANP32B AP2B1 AREG ARK2C ARMC10 ARMC2 ASNS ATN1 ATP6V1B2 ATPAF1 B9D1 BEX3 BLOC1S5-TXNDC5 BRD8 BTBD8 BZW2 C8orf82 CABIN1 CCNB1 CCNB2 CCNI CCT5P2 CDKAL1 CENPA
CENPH CENPP CEP76 CFAP36 CFD CHPT1 CKS2 CMTR1 COPG2 COX6B1 COX7B CPE CRLF3 CTD-2192J16.22 CXCL6 CXCL8 CYP8B1 DAZAP1 DDN DDX59 DHTKD1 DKK1 DPH6 DYM DYNC1I1
EEF1A1P1 EEF1A1P19 EEF1A1P30 EEF1B2P2 EIF2D EIF4A2 EMC3-AS1 ENOSF1 EPDR1 ERMP1 ERP29 FADS1 FAM120C FAM216A FANCD2 FH FHOD3 FOCAD GAPDHP2 GATD3 GNPAT GRB14 GSTM1 GTF2H2B GXYLT2
GYG1 H3P6 H4C15 HADHB HAUS4 HEATR6 HERC2 HIBADH HIKESHI HJURP HMGB1P5 HMGN1 HSD17B13 HTR6 IFT172 IFT52 IL20RA INTS4 ITGB3BP KCNJ11 KIF20A KIF2C L2HGDH LAP3 LGR5
LIG1 LIG3 LIN52 LRP4 LRRCC1 LUZP6 LZIC MAPK9 MAPKAPK3 MCCC2 MCM3 ME2 MEMO1 METAP1 METTL5 MGAT5 MICOS10-NBL1 MISFA MND1 MORN2 MTHFD2 NACA3P NCAPD3 NDUFB5 NEIL3
NELL2 NIT2 NNT NOC4L NOTUM NQO1 NRGN NSD2 NSUN2 NT5DC3 NTAQ1 NUP88 OR7E38P OSGEPL1 PCBD2 PET100 PFN2 PHB1P9 PHC1 PHGDH PHYH PKP4 PLBD2 PLD3 PPA1
PPA2 PPDPF PPP3CB PPT1 PRC1 PRELID2 PRKRA PRKX PROKR1 PRR11 PSAT1 PSMD10P1 PTMA PTN PTTG1 RFC5 RGCC RNASEH2C RNF157 RP11-1035H13.3 RP11-1072C15.1 RP11-109L13.1 RP11-134F2.8 RP11-178L8.4 RP11-288E14.2
RP11-290H9.2 RP11-313P13.4 RP11-345J4.3 RP11-38C17.1 RP11-443P15.2 RP11-493E3.1 RP11-561C5.4 RP11-599B13.6 RP11-65N13.6 RP11-69M1.4 RP11-795F19.5 RP13-582O9.6 RP13-685P2.7 RP5-1099D15.1 RPL3P4 RPSAP49 RTEL1 SCIN SEL1L3 SELENOF SFRP4 SINHCAF SLC25A40 SLC39A9 SLC9A7
SLX1B SMN1 SMS SNX24 SPAG5 STK25 STMN1 SUGP2 TCOF1 TESMIN TMBIM4 TMEM268 TRAP1 TRBV12-4 TTC27 TTC7B TTL TUBG1P TUBGCP4 UBE2SP2 UCKL1 UGT1A6 UGT1A7 WDR70 XPO5

Gene set: Pc3 Scramble Aon Mbnl1 GSE114383 1
Study: GSE114383
